Gene set: Epoxycholesterol
Species: Homo sapiens
Database: Enrichr library LINCS L1000 Chem Pert Consensus Sigs
Set type: genes differentially expressed after treatment with a drug or compound
Resource: https://maayanlab.cloud/sigcom-lincs/#/Download

Up-regulated or higher (248):
ABCA1, ABCA8, ACOX1, ADAMTS5, ADGRG6, ADGRL2, ADH1C, ADH5, ADIRF, ADRB2, AKAP12, ALDH1A1, ALDH1A3, ALDH1L1, ALDH2, ALOX5AP, AMOTL2, ANXA1, ANXA3, APOD, AQP3, ARHGEF28, ASRGL1, ATP6V1B1, C1QA,
C1QB, C1S, C3, C7, CAP2, CCDC68, CCL4, CCN1, CCN2, CD163, CD3D, CDC42EP4, CEBPD, CFD, CHIT1, CHRDL1, CHST3, CLDND1, CNPY3, CP, CPM, CPS1, CRK, CRYAB, CRYM,
CST7, CSTA, CTPS1, CTSW, CYCS, CYP4B1, DCN, DICER1, DIPK1A, DKK1, DLC1, DNAJB1, DRC9, ECM2, EDN1, EFEMP1, EIF3E, EIF3K, EIF4B, EMX2, ENPP2, EPS8L2, EXT1, F3, FAM107A,
FAM171A1, FBL, FCGBP, FCN3, FERMT2, FEZ1, FKBP1B, FKBP5, FMOD, FOSB, FRZB, FSTL3, FXYD1, GADD45B, GATM, GBP1, GGA3, GLDC, GLUL, GNAI1, GNPTAB, GPNMB, GRWD1, GZMA, GZMB,
HBB, HBD, HGF, HPGD, HSD11B2, HSPA2, HSPB8, ID1, ID3, IFI27, IFNG, IFRD2, IGF1, IGFBP2, IGFBP6, IL18, IL1R1, IMPDH2, INAVA, ITIH5, KLF9, KLK10, KLK11, KRT7, LEPR,
LIMCH1, LSM5, LTBP2, MAOA, MAOB, MARCO, MATN2, MECOM, MEIS2, MFAP5, MID1, MPC1, MPRIP, MSLN, MSMB, MT1E, MT1F, MT1G, MT1H, MT1HL1, MT1M, MT1X, MUC16, MUC4, MUC5AC,
MYRF, NFKBIA, NKG7, NKX3-1, NOP16, NPM3, NR4A1, NUP85, PALMD, PCDH9, PDE8B, PEBP1, PEG3, PID1, PLA2G2A, PLBD1, PLLP, PLTP, PLXNB1, PMP2, POLR2F, POLR2H, POLR2I, PON3, PPIF,
PPOX, PPP1R16B, PPRC1, PRELP, PRKCH, PRKCI, PTGDS, PTGES, PTGIS, PTPRCAP, PUDP, PXDC1, RAB4A, RARRES1, RASSF2, RGCC, RHOBTB3, RIN2, RIOX2, RNF167, RRAS2, RSL1D1, SCGB1A1, SCRG1, SELENOW,
SEMA3B, SEMA3C, SERPINA3, SERPINF1, SERPING1, SIK1, SLA, SLC16A5, SLC22A3, SLC25A24, SLC26A2, SLC31A2, SLC35F2, SLC4A4, SLPI, SMURF2, SNAI2, SNRPE, SPOCK2, SRGN, STXBP2, TAGLN, TAX1BP3, TFCP2L1, TFPI2,
TFRC, TGFB2, TGM2, THAP11, THBS1, TIMM9, TIPARP, TM7SF3, TMEM47, TMPRSS2, TPPP3, TRPM4, UPK1B, UPK3B, URB1, VGLL3, VSIG4, WTAP, WWC1, ZBTB16, ZIC1, ZNF22, ZNF512B

Down-regulated or lower (242):
ACAT2, ACOT7, ACSL1, ADGRE5, ALB, ALDOC, ANKRD10, AP1S2, APLP2, ARHGAP32, ASNS, ASPH, ATF3, ATP6AP1, ATP6V1B2, BCAP31, BCAT1, BEX1, BSG, C1QTNF3, CADM1, CCNG2, CD52, CD55, CD9,
CDC25B, CDH1, CDK19, CDKN1A, CEACAM5, CENPU, CETN2, CGRRF1, CHAC1, CITED1, CKAP2, CKS2, CLCN3, COL5A2, CPB1, CPVL, CRABP2, CRYBG1, CST6, CTSV, CTSZ, CX3CR1, CXADR, CXCL1, CXCL14,
CXCL2, CXCL3, CXCL8, CYP1B1, CYP51A1, DCSTAMP, DDIT3, DEGS1, DENND1A, DEPTOR, DHCR24, DHCR7, DLD, DLK1, DNAJB6, DNAJC12, DNMT3B, EBP, ECM1, EEF1A2, EIF4EBP1, ENO2, EPB41L3, EPCAM, ERG28,
ETV1, FADS1, FADS2, FAM117A, FAM13A, FBXO11, FBXW2, FDFT1, FDPS, FGF13, FN1, G6PD, GAL, GAMT, GDF15, GLA, GPC3, GPC4, GSTA4, HBP1, HEPH, HHEX, HIP1, HIRA, HMG20B,
HMGCR, HMGCS1, HMGN5, HNRNPH2, HOPX, HOXB6, HSD17B7, HTATIP2, IDH1, IDI1, IFI6, IFIT1, IGFBP5, IGSF1, IL7R, INSIG1, LDLR, LEF1, LGR5, LPIN1, LRP4, LRRC15, LSS, LYN, MAFB,
MBOAT7, MCOLN1, MDK, ME1, MFAP2, MFHAS1, MFSD12, MGAT4B, MLLT11, MMP7, MREG, MRPS30, MSMO1, MTHFD2, MYO6, NAMPT, NAP1L2, NES, NEU1, NFE2, NPEPL1, NPTX2, NPY1R, NQO2, NR0B1,
NRGN, NSDHL, NTRK2, NTS, NUSAP1, OLFM1, PANK3, PBX3, PCSK1, PCSK6, PDGFRL, PDZK1IP1, PERP, PFKM, PGD, PHGDH, PHLDA1, PHLDA2, PLEKHF2, PNKP, PNP, PRDX2, PRKACB, PROM1, PSAT1,
PSMD10, PSPH, PTGS2, QPCT, RAB11FIP1, RAB38, RAD23B, RCBTB1, RDH11, RFX5, RIT1, RMND5A, RNF103, RNF128, RNF24, RRM2, RTN2, S100A7, SALL1, SC5D, SCD, SCGB1D2, SCGB2A2, SERPINA1, SERPINE2,
SEZ6L2, SFN, SHB, SLC16A6, SLC2A6, SLC39A6, SLC7A11, SORL1, SPARC, SPINK2, SPINT1, SQLE, SQSTM1, ST7, STUB1, SYNE2, TFF3, TFPI, TGFA, TIAM1, TLR4, TM7SF2, TMEM158, TMEM97, TNC,
TNFAIP6, TNNT1, TOX3, TPBG, TPD52, TRIB2, TSC22D1, TSEN34, TYRP1, UCHL1, UGDH, VAMP1, VAMP7, YPEL5, ZNF468, ZNF586, ZNF83
